# AC-75-LR63_1uM

Organism: Homo sapiens
Source: Harmonizome dataset NIBR DRUG-seq U2OS MoA Box Gene Expression Profiles
Set type: drug perturbation
Association: gene-drug perturbation associations by differential expression of gene following drug perturbation
Measurement: gene expression by RNA-seq

Dose=1uM, N-(1-benzoylpiperidin-4-yl)-2-chloro-N-phenylacetamide, covalent modifier of catalytic cysteine of pro-CASP8 and pro-CASP10 targeting CASP8, CASP10 (Novartis, 129051185)

Increased expression (3):
- FTL (ferritin light chain)
- TRIM64 (tripartite motif containing 64)
- MORF4L2 (mortality factor 4 like 2)

Decreased expression (2):
- RPL11 (ribosomal protein L11)
- JPT1 (Jupiter microtubule associated homolog 1)

Link: https://pubchem.ncbi.nlm.nih.gov/compound/129051185
